Organism: Rattus norvegicus
Source: Enrichr library DrugMatrix
Set type: genes differentially expressed in rat or human cells and tissues after a compound
Resource: https://ntp.niehs.nih.gov/drugmatrix/

Up-regulated or higher (308):
Abra, Acadl, Acadm, Acads, Acox1, Acsl1, Afg3l2, Auh, Ak3, Akr1b1, Aldh6a1, Ankmy2, Apoo, Araf, Arf4, Arhgdib, Arl8b, Asxl1, Atp5f1c, Atp5mc2, Atp5mc3, Atp5pb, Baat, Bag3, Banf1,
Bcap31, Bckdhb, Bfar, Bles03, Brd2, Bri3, Btg2, Bud31, Bzw2, C1qbp, Camk2n1, Capn15, Carhsp1, Cav1, Cbx5, Ccl6, Ccn2, Ccnd2, Ccng1, Ccnt2, Cd36, Cd63, Cd74, Cggbp1, Chchd3,
Chkb, Chpt1, Chst10, Ciao2b, Ciapin1, Cidea, Ckm, Clpx, Clta, Cmbl, Cnppd1, Col4a1, Cox5a, Cpt1b, Cpt2, Cs, Cspg4, Cul3, Cxcl9, Cxxc5, Cyp2e1, Dapk1, Dcn, Ddx24, Decr1,
Dennd2b, Dennd5a, Depp1, Dkk3, Dnaja2, Dnpep, Dock9, Dsp, Dusp2, Echs1, Efr3a, Ephx2, Faap24, Fabp4, Fam111a, Fcgrt, Fech, Fgf2, Fos, Fth1, Fzd5, G0s2, Gbp2, Gclm, Gdi2,
Ghdc, Ghrh, Gipc2, Gja1, Glod5, Glul, Gpat4, Gpihbp1, Gpx3, Gsta2, Gstp1, Hao2, Hectd1, Hibadh, Hipk2, Hmga2, Hrg, Hspb6, Hspb7, Ibsp, Idh3a, Idh3g, Ier2, Ifit1, Ifit2,
Ifit3, Igfbp3, Igfbp6, Irf1, Irf7, Irf9, Ivns1abp, Jam2, Jtb, Kank1, Kcnt1, Kdelr1, Kiaa1191, Klf4, Kmt2b, Lamb2, Lamp2, Ldaf1, Lias, Lix1l, LOC100910973, Ltbp4, Map1a, Marchf6, Mat2b,
Mdh2, Me3, Mgat3, Mgp, Mgst1, Mlycd, Mmrn2, Mrpl30, Mrpl53, Mtarc2, Mtus1, Myadml2, Mybpc3, Mylk3, Napa, Ndfip1, Ndufa10l1, Ndufa3, Ndufa5, Ndufb5, Nedd4, Nek7, Nipsnap1, Nisch, Nlgn2,
Nme2, Nnt, Nop53, Nploc4, Nr1h2, Nr3c1, Nudt4, Nudt7, Oas1k, Osbp, Pabir1, Pacsin3, Pan3, Papss1, Pbld1, Pcca, Pccb, Pck1, Pcmtd2, Pdk1, Pdk2, Pdk4, Penk, Perp, Pgap6,
Phlda1, Pkig, Pklr, Plac8, Plpp3, Pnpla2, Pnrc1, Popdc2, Ppm1a, Ppp1cc, Ppp1r3c, Ppp2r1b, Ppp4r3a, Prdx2, Prph, Psma5, Psma6, Psmb10, Psmb7, Psmb9, Psmc1, Psme1, Psme4, Ptp4a3, Pts,
Pttg1ip, Pxmp4, Rab11b, Rab29, Raly, Rbis, Rcan2, Rela, Rere, Retreg1, Retsat, RGD1561181, Rnase4, Rnasek, Rpl6, Rps17, Rps3a, Rpsa, Rrad, Rrp7a, Rsad2, RT1-Da, Rtn2, Sars1, Scn4a,
Sdcbp, Sec11a, Sec31a, Selenbp1, Selenoi, Selenop, Serping1, Sert1, Sh2b1, Slc25a20, Slc38a2, Slc40a1, Smad5, Snx33, Sod1, Son, Sorbs1, Sorbs2, Sparc, Srrm2, Stard7, Stat1, Stmp1, Stx7, Swi5,
Sypl1, Tacr1, Tcea3, Tcp11l2, Tmcc2, Tmem38a, Tmod1, Tmt1a, Tnnt2, Tns1, Tpd52l1, Tprg1l, Trim5, Trir, Tsen34, Tspan12, Tyrobp, Ubald1, Ube2b, Ucp2, Ugp2, Uhrf2, Uqcrc2, Urod, Use1,
Usp18, Wars1, Wbp2, Wdr45, Wipf1, Ypel3, Zfp36, Zfp36l1

Down-regulated or lower (292):
Acadvl, Acot13, Acta1, Actn2, Adora3, Adprhl1, Agl, Agrn, Ahdc1, Aifm1, Akt2, Alas1, Aldh3a2, Alkbh3, Anapc5, Anp32a, Anp32e, Anxa5, Apln, Arhgef7, Arid2, Asb8, Atp1b1, Atp2b1, Atp5f1a,
Atp5f1d, Babam1, Baiap2, Bhlhe41, Bola3, Bpnt1, Bsg, Btf3, C18h18orf32, Cacna2d1, Calm3, Casq2, Cavin2, Cavin3, Ccdc141, Cdh13, Cdv3l1, Clic2, Clic5, Clu, Coa5, Col5a1, Col6a3, Cops9, Coq10a,
Cox14, Cox6a2, Cox8b, Cryab, Csde1, Cycs, Dab2ip, Ddi2, Dhrs1, Dlc1, Doc2g, Dus1l, Dusp3, Dync1li2, Dyrk2, Eef1b2, Eef1g, Ehd1, Ehd2, Ehd4, Eif3h, Eif5, Etfb, Fads3, Fbxw5,
Fhl2, Fuom, Gadd45a, Gda, Gnb1, Guk1, Hacd1, Hadh, Hadhb, Hbs1l, Hcfc1r1, Hddc3, Hhatl, Hk1, Hnrnpa1, Hnrnpk, Hnrnpm, Hspa5, Hspa8, Hspb3, Hspe1, Htra1, Iars1, Igfbp5, Immt,
Inha, Inpp5a, Iqsec2, Itga7, Itgb1bp2, Ivd, Kcna2, Khk, Klc1, Klf9, Pnp, Lamp1, Lamtor2, Ldb3, Ldhal1, Ldhb, Lgals1, Lman1, Lmod2, LOC494529, LOC685548, LOC690109, Lrpprc, Macrod1, Maged2,
Manf, Map3k12, Mavs, Mbtps1, Med1, Mef2a, Memo1, Mfap5, Mfn2, Mkln1, Mlip, Mmp15, Mmp2, Mob4, Mpc1, Mrfap1, Mrpl17, Mrpl18, Mrpl27, Mrpl41, Mrpl42, Mrpl45, Mrps16, Mrps18b, Mrps27,
Mrps30, Mrps31, Mrps7, Mtx2, Mxd4, Myadm, Myl3, Nap1l4, Ncbp1, Ncdn, Ndufb10, Ndufb11, Ndufb7, Ndufb8, Ndufv2, Nexn, Ngdn, Nrep, Ola1, Paqr6, Park7, Pcsk6, Pdlim1, Pdp1, Pdrg1,
Pecr, Pgk1, Pitpnb, Pkp4, Pla2g5, Plcg1, Plec, Pmp22, Pmpca, Pmvk, Polr2f, Ppa1, Ppfibp1, Ppp1ca, Ppp1r14c, Ppp2cb, Prelid1, Prkar1a, Psma4, Psmb3, Psmd2, Psmd4, Ptgis, Puf60, Rab6a,
Ranbp9, Rangrf, Rbpms, Rbpms2, Rhoa, Rhot1, Rnf7, Rnpep, Rpl10, Rpl10a, Rpl12, Rpl23, Rpl32, Rpl35a, Rpl39, Rps11, Rps15, Rps20, Rps6, Rps8, Rtl8a, Rxrg, S100a16, Sae1, Samm50,
Scp2, Sdhb, Sdhd, Selenoh, Selenow, Septin2, Serbp1, Serf2, Sgcb, Sh3bgr, Slc16a1, Slc25a4, Slc2a4, Smim3, Smpd1, Snw1, Sparcl1, Spink8, Spop, Stat3, Sulf2, Dst, Sumo3, Tagln2, Tbca,
Tcp1, Tfrc, Tigar, Timm10, Timm17a, Timm21, Timm8a1, Tmem11, Tmem126a, Tmem223, Tmem50b, Tnni3, Tpm1, Tpm2, Tpm4, Tpt1, Trak1, Trap1, Trim35, Trim72, Trio, Tsc22d1, Tsc22d4, Tspan3, Ttn,
Tubb4b, Txn1, Txnip, Uqcc2, Uqcrh, Usp28, Vdac2, Vdac3, Vps4a, Wbp1l, Wdr1, Wdr83os, Wsb2, Yaf2, Ywhah, Zdhhc4, Zeb1

Set: Digoxin-11 mg/kg in Corn Oil-Rat-Heart-1d
